Organism: Homo sapiens
Source: Harmonizome dataset Tahoe Therapeutics Tahoe 100M Perturbation Atlas
Set type: drug perturbation
Association: gene-drug perturbation associations by differential expression of gene following drug perturbation
Measurement: gene expression by RNA-seq

Increased expression (100):
- GBE1 (1,4-alpha-glucan branching enzyme 1)
- DCBLD2 (discoidin, CUB and LCCL domain containing 2)
- NRIP1 (nuclear receptor interacting protein 1)
- GPC6 (glypican 6)
- KCNMA1 (potassium calcium-activated channel subfamily M alpha 1)
- IGFBP3 (insulin like growth factor binding protein 3)
- HMGA2 (high mobility group AT-hook 2)
- WDR26 (WD repeat domain 26)
- FLNB (filamin B)
- NDRG1 (N-myc downstream regulated 1)
- ABCA1 (ATP binding cassette subfamily A member 1)
- EFNA5 (ephrin A5)
- ERRFI1 (ERBB receptor feedback inhibitor 1)
- SMYD3 (SET and MYND domain containing 3)
- FBXL5 (F-box and leucine rich repeat protein 5)
- HIF1A (hypoxia inducible factor 1 subunit alpha)
- LIMCH1 (LIM and calponin homology domains 1)
- LPCAT1 (lysophosphatidylcholine acyltransferase 1)
- SOS1 (SOS Ras/Rac guanine nucleotide exchange factor 1)
- BABAM2 (BRISC and BRCA1 A complex member 2)
- MAML2 (mastermind like transcriptional coactivator 2)
- MTR (5-methyltetrahydrofolate-homocysteine methyltransferase)
- GOLPH3 (golgi phosphoprotein 3)
- DOCK5 (dedicator of cytokinesis 5)
- ENO2 (enolase 2)
- SPRED1 (sprouty related EVH1 domain containing 1)
- UBA6 (ubiquitin like modifier activating enzyme 6)
- PRELID2 (PRELI domain containing 2)
- NAV2 (neuron navigator 2)
- ZBTB20 (zinc finger and BTB domain containing 20)
- RAD51B (RAD51 paralog B)
- IMMP2L (inner mitochondrial membrane peptidase subunit 2)
- MEF2D (myocyte enhancer factor 2D)
- FAM219A (family with sequence similarity 219 member A)
- FER (FER tyrosine kinase)
- ANGPTL4 (angiopoietin like 4)
- SSH1 (slingshot protein phosphatase 1)
- LUC7L2 (LUC7 like 2, pre-mRNA splicing factor)
- LOXL2 (lysyl oxidase like 2)
- CDH11 (cadherin 11)
- PLAUR (plasminogen activator, urokinase receptor)
- PLOD2 (procollagen-lysine,2-oxoglutarate 5-dioxygenase 2)
- GRB10 (growth factor receptor bound protein 10)
- ANKRD11 (ankyrin repeat domain 11)
- PRPF8 (pre-mRNA processing factor 8)
- ZMIZ1 (zinc finger MIZ-type containing 1)
- UACA (uveal autoantigen with coiled-coil domains and ankyrin repeats)
- SP3 (Sp3 transcription factor)
- SMOX (spermine oxidase)
- MYH9 (myosin heavy chain 9)
- NPC1 (NPC intracellular cholesterol transporter 1)
- SS18 (SS18 subunit of BAF chromatin remodeling complex)
- STC2 (stanniocalcin 2)
- EGFR (epidermal growth factor receptor)
- SKAP2 (src kinase associated phosphoprotein 2)
- PCBP2 (poly(rC) binding protein 2)
- HUWE1 (HECT, UBA and WWE domain containing E3 ubiquitin protein ligase 1)
- TNRC6C (trinucleotide repeat containing adaptor 6C)
- VEGFC (vascular endothelial growth factor C)
- SCFD2 (sec1 family domain containing 2)
- ITPR2 (inositol 1,4,5-trisphosphate receptor type 2)
- LPP (LIM domain containing preferred translocation partner in lipoma)
- PTPN12 (protein tyrosine phosphatase non-receptor type 12)
- SHB (SH2 domain containing adaptor protein B)
- LRP5 (LDL receptor related protein 5)
- SMURF1 (SMAD specific E3 ubiquitin protein ligase 1)
- TBC1D22A (TBC1 domain family member 22A)
- ATXN1 (ataxin 1)
- PTPN1 (protein tyrosine phosphatase non-receptor type 1)
- PLPP3 (phospholipid phosphatase 3)
- PNN (pinin, desmosome associated protein)
- NIBAN2 (niban apoptosis regulator 2)
- SCAF8 (SR-related CTD associated factor 8)
- BBX (BBX high mobility group box domain containing)
- PCM1 (pericentriolar material 1)
- CDK19 (cyclin dependent kinase 19)
- CREBBP (CREB binding lysine acetyltransferase)
- TNS3 (tensin 3)
- SYNJ2 (synaptojanin 2)
- ACTN1 (actinin alpha 1)
- TSC22D1 (TSC22 domain family member 1)
- NALF1 (NALCN channel auxiliary factor 1)
- ESCO1 (establishment of sister chromatid cohesion N-acetyltransferase 1)
- KLF7 (KLF transcription factor 7)
- PDGFC (platelet derived growth factor C)
- MSN (moesin)
- NAV1 (neuron navigator 1)
- METTL15 (methyltransferase 15, mitochondrial 12S rRNA N4-cytidine)
- PLPP6 (phospholipid phosphatase 6)
- USP34 (ubiquitin specific peptidase 34)
- TGFA (transforming growth factor alpha)
- KDM4C (lysine demethylase 4C)
- TRA2B (transformer 2 beta homolog)
- VCAN (versican)
- FBXO32 (F-box protein 32)
- SH3RF1 (SH3 domain containing ring finger 1)
- DNMBP (dynamin binding protein)
- GPAT3 (glycerol-3-phosphate acyltransferase 3)
- SAMD4A (sterile alpha motif domain containing 4A)
- HIVEP2 (HIVEP zinc finger 2)

Decreased expression (100):
- GAPDH (glyceraldehyde-3-phosphate dehydrogenase)
- PTGS2 (prostaglandin-endoperoxide synthase 2)
- CYP1B1 (cytochrome P450 family 1 subfamily B member 1)
- HSPA5 (heat shock protein family A (Hsp70) member 5)
- CXCL8 (C-X-C motif chemokine ligand 8)
- HSP90B1 (heat shock protein 90 beta family member 1)
- PTMA (prothymosin alpha)
- CANX (calnexin)
- FTH1 (ferritin heavy chain 1)
- NAMPT (nicotinamide phosphoribosyltransferase)
- SQSTM1 (sequestosome 1)
- HLA-B (major histocompatibility complex, class I, B)
- VIM (vimentin)
- S100A6 (S100 calcium binding protein A6)
- LMNA (lamin A/C)
- TMSB4X (thymosin beta 4 X-linked)
- ERO1A (endoplasmic reticulum oxidoreductase 1 alpha)
- TPT1 (tumor protein, translationally-controlled 1)
- FTL (ferritin light chain)
- FN1 (fibronectin 1)
- ZSWIM6 (zinc finger SWIM-type containing 6)
- ASH1L (ASH1 like histone lysine methyltransferase)
- H1-0 (H1.0 linker histone)
- B2M (beta-2-microglobulin)
- RAD21 (RAD21 cohesin complex component)
- RPL35A (ribosomal protein L35a)
- ABL2 (ABL proto-oncogene 2, non-receptor tyrosine kinase)
- ARID4B (AT-rich interaction domain 4B)
- RPL26 (ribosomal protein L26)
- GNAS (GNAS complex locus)
- NAP1L1 (nucleosome assembly protein 1 like 1)
- RPLP1 (ribosomal protein lateral stalk subunit P1)
- LCORL (ligand dependent nuclear receptor corepressor like)
- RICTOR (RPTOR independent companion of MTOR complex 2)
- ARIH1 (ariadne RBR E3 ubiquitin protein ligase 1)
- LOC112694756 (uncharaterized LOC112694756)
- ATP2B1 (ATPase plasma membrane Ca2+ transporting 1)
- RPS20 (ribosomal protein S20)
- SOD2 (superoxide dismutase 2)
- BHLHE40 (basic helix-loop-helix family member e40)
- RPS24 (ribosomal protein S24)
- ASPH (aspartate beta-hydroxylase)
- QKI (QKI, KH domain containing RNA binding)
- TFPI2 (tissue factor pathway inhibitor 2)
- KDM3A (lysine demethylase 3A)
- S100A10 (S100 calcium binding protein A10)
- UGDH (UDP-glucose 6-dehydrogenase)
- IER3 (immediate early response 3)
- MT2A (metallothionein 2A)
- WAC (WW domain containing adaptor with coiled-coil)
- TMSB10 (thymosin beta 10)
- HILPDA (hypoxia inducible lipid droplet associated)
- NCOA7 (nuclear receptor coactivator 7)
- TMEM263 (transmembrane protein 263)
- RPS21 (ribosomal protein S21)
- IFI27 (interferon alpha inducible protein 27)
- ANKRD28 (ankyrin repeat domain 28)
- NPM1 (nucleophosmin 1)
- CRIM1 (cysteine rich transmembrane BMP regulator 1)
- MARCHF6 (membrane associated ring-CH-type finger 6)
- NFKBIZ (NFKB inhibitor zeta)
- BZW1 (basic leucine zipper and W2 domains 1)
- ARL6IP1 (ARL6 interacting reticulophagy regulator 1)
- EREG (epiregulin)
- RAB1A (RAB1A, member RAS oncogene family)
- RPS6 (ribosomal protein S6)
- LOC102724023 (glutamine amidotransferase class 1 domain containing 3B)
- OSBPL8 (oxysterol binding protein like 8)
- YBX3 (Y-box binding protein 3)
- PLEKHA5 (pleckstrin homology domain containing A5)
- RACK1 (receptor for activated C kinase 1)
- EPS8 (EGFR pathway substrate 8, signaling adaptor)
- P4HA2 (prolyl 4-hydroxylase subunit alpha 2)
- TXNIP (thioredoxin interacting protein)
- PABPC1 (poly(A) binding protein cytoplasmic 1)
- RAB3GAP1 (RAB3 GTPase activating protein catalytic subunit 1)
- CD55 (CD55 molecule (Cromer blood group))
- RPS27A (ribosomal protein S27a)
- DNM1L (dynamin 1L)
- TAF1D (TATA-box binding protein associated factor, RNA polymerase I subunit D)
- FOS (Fos proto-oncogene, AP-1 transcription factor subunit)
- RBM39 (RNA binding motif protein 39)
- RPLP0 (ribosomal protein lateral stalk subunit P0)
- RPS19 (ribosomal protein S19)
- ARF1 (ARF GTPase 1)
- DENND5B (DENN domain containing 5B)
- MKLN1 (muskelin 1)
- NUCKS1 (nuclear casein kinase and cyclin dependent kinase substrate 1)
- EMP1 (epithelial membrane protein 1)
- DNAJC1 (DnaJ heat shock protein family (Hsp40) member C1)
- SLC38A1 (solute carrier family 38 member 1)
- EXT1 (exostosin glycosyltransferase 1)
- COPA (coat protein complex I subunit alpha)
- RPL28 (ribosomal protein L28)
- RLF (RLF zinc finger)
- YWHAE (tyrosine 3-monooxygenase/tryptophan 5-monooxygenase activation protein epsilon)
- USP3 (ubiquitin specific peptidase 3)
- NIPBL (NIPBL cohesin loading factor)
- RAB7A (RAB7A, member RAS oncogene family)
- RPL19 (ribosomal protein L19)

Gene list: Bestatin_SW 900
Bestatin perturbation in SW 900 cell line (Tahoe Therapeutics)
